LJP009 A549 24H-GSK-1059615-1.11
Homo sapiens, Enrichr library LINCS L1000 Chem Pert

Set type: genes differentially expressed after treatment with a drug or compound
Resource: https://clue.io/

Up-regulated or higher (24):
- ADH1B (alcohol dehydrogenase 1B (class I), beta polypeptide)
- AGR2 (anterior gradient 2, protein disulphide isomerase family member)
- ANXA4 (annexin A4)
- ASPN (asporin)
- CA12 (carbonic anhydrase 12)
- CAV1 (caveolin 1)
- CCNG2 (cyclin G2)
- CES1 (carboxylesterase 1)
- CRIP1 (cysteine rich protein 1)
- EFEMP1 (EGF-like fibulin extracellular matrix protein 1)
- F2RL1 (F2R like trypsin receptor 1)
- FABP4 (fatty acid binding protein 4)
- IGFBP7 (insulin like growth factor binding protein 7)
- LDOC1 (LDOC1 regulator of NFKB signaling)
- LINC00342 (long independently transcribed non-coding RNA 342)
- LXN (latexin)
- MGLL (monoglyceride lipase)
- MGP (matrix Gla protein)
- MMD (monocyte to macrophage differentiation associated)
- POSTN (periostin)
- RGS2 (regulator of G protein signaling 2)
- SH3BGRL (SH3 domain binding glutamate rich protein like)
- TFPI (tissue factor pathway inhibitor)
- ZNF91 (zinc finger protein 91)

Down-regulated or lower (14):
GAL ASNS S100A7 SLC39A8 MNDA S100A9 PSAT1 CXCL8 IARS1 ZNF274 GYG1 YARS1 PEA15 JMJD6
